Organism: Homo sapiens
Source: Harmonizome dataset Tahoe Therapeutics Tahoe 100M Perturbation Atlas
Set type: drug perturbation
Association: gene-drug perturbation associations by differential expression of gene following drug perturbation
Measurement: gene expression by RNA-seq

Increased expression (100):
- FGFR2 (fibroblast growth factor receptor 2)
- LMO7 (LIM domain 7)
- PTPRK (protein tyrosine phosphatase receptor type K)
- KLF5 (KLF transcription factor 5)
- MAML2 (mastermind like transcriptional coactivator 2)
- GMDS (GDP-mannose 4,6-dehydratase)
- TMC5 (transmembrane channel like 5)
- MBNL2 (muscleblind like splicing regulator 2)
- RUNX1 (RUNX family transcription factor 1)
- SYNE2 (spectrin repeat containing nuclear envelope protein 2)
- PCSK5 (proprotein convertase subtilisin/kexin type 5)
- MACC1 (MET transcriptional regulator MACC1)
- NEDD4L (NEDD4 like E3 ubiquitin protein ligase)
- MCU (mitochondrial calcium uniporter)
- POF1B (POF1B actin binding protein)
- CDK6 (cyclin dependent kinase 6)
- SIK3 (SIK family kinase 3)
- MYO1E (myosin IE)
- COBL (cordon-bleu WH2 repeat protein)
- EMP1 (epithelial membrane protein 1)
- EEPD1 (endonuclease/exonuclease/phosphatase family domain containing 1)
- ATF7IP2 (activating transcription factor 7 interacting protein 2)
- ZSWIM6 (zinc finger SWIM-type containing 6)
- TM4SF1 (transmembrane 4 L six family member 1)
- ARHGAP32 (Rho GTPase activating protein 32)
- IMMP2L (inner mitochondrial membrane peptidase subunit 2)
- GULP1 (GULP PTB domain containing engulfment adaptor 1)
- TMTC2 (transmembrane O-mannosyltransferase targeting cadherins 2)
- AGAP1 (ArfGAP with GTPase domain, ankyrin repeat and PH domain 1)
- CATSPERB (catsper channel auxiliary subunit beta)
- EXOC4 (exocyst complex component 4)
- EFNA5 (ephrin A5)
- INTS6 (integrator complex subunit 6)
- MTUS1 (microtubule associated scaffold protein 1)
- RPL4 (ribosomal protein L4)
- SPATA13 (spermatogenesis associated 13)
- FRMD5 (FERM domain containing 5)
- LPP (LIM domain containing preferred translocation partner in lipoma)
- RALGAPA2 (Ral GTPase activating protein catalytic subunit alpha 2)
- GDA (guanine deaminase)
- SHROOM3 (shroom family member 3)
- EHBP1 (EH domain binding protein 1)
- ATXN1 (ataxin 1)
- SLC2A1 (solute carrier family 2 member 1)
- PDLIM5 (PDZ and LIM domain 5)
- TRPS1 (transcriptional repressor GATA binding 1)
- CNKSR3 (CNKSR family member 3)
- TCF12 (transcription factor 12)
- SLCO1B3-SLCO1B7 (SLCO1B3-SLCO1B7 readthrough)
- ANXA1 (annexin A1)
- EXT1 (exostosin glycosyltransferase 1)
- LOC102724023 (glutamine amidotransferase class 1 domain containing 3B)
- TNFRSF21 (TNF receptor superfamily member 21)
- PATJ (PATJ crumbs cell polarity complex component)
- GOLGB1 (golgin B1)
- SERINC5 (serine incorporator 5)
- LDLRAD4 (low density lipoprotein receptor class A domain containing 4)
- ETV6 (ETS variant transcription factor 6)
- SPIDR (scaffold protein involved in DNA repair)
- BACE2 (beta-secretase 2)
- MBNL1 (muscleblind like splicing regulator 1)
- BTBD9 (BTB domain containing 9)
- HDAC9 (histone deacetylase 9)
- TBC1D22A (TBC1 domain family member 22A)
- DOCK5 (dedicator of cytokinesis 5)
- SPTBN1 (spectrin beta, non-erythrocytic 1)
- AOPEP (aminopeptidase O (putative))
- SMAD3 (SMAD family member 3)
- FNIP1 (folliculin interacting protein 1)
- TNIK (TRAF2 and NCK interacting kinase)
- UBC (ubiquitin C)
- CUX1 (cut like homeobox 1)
- NPM1 (nucleophosmin 1)
- FAAH2 (fatty acid amide hydrolase 2)
- DST (dystonin)
- MYO1D (myosin ID)
- CRIM1 (cysteine rich transmembrane BMP regulator 1)
- KDM4C (lysine demethylase 4C)
- CMIP (c-Maf inducing protein)
- ATP1B1 (ATPase Na+/K+ transporting subunit beta 1)
- MYOF (myoferlin)
- CDK13 (cyclin dependent kinase 13)
- PMM2 (phosphomannomutase 2)
- SCAPER (S-phase cyclin A associated protein in the ER)
- SP100 (SP100 nuclear body protein)
- CD2AP (CD2 associated protein)
- TOM1L2 (target of myb1 like 2 membrane trafficking protein)
- MARCHF3 (membrane associated ring-CH-type finger 3)
- SLC20A2 (solute carrier family 20 member 2)
- CYP3A5 (cytochrome P450 family 3 subfamily A member 5)
- RASEF (RAS and EF-hand domain containing)
- TIPARP (TCDD inducible poly(ADP-ribose) polymerase)
- NSMCE2 (NSE2 SUMO ligase component of SMC5/6 complex)
- PTPRN2 (protein tyrosine phosphatase receptor type N2)
- SEPTIN9 (septin 9)
- RAD51B (RAD51 paralog B)
- ALCAM (activated leukocyte cell adhesion molecule)
- RABGAP1L (RAB GTPase activating protein 1 like)
- GCLC (glutamate-cysteine ligase catalytic subunit)
- TNS3 (tensin 3)

Decreased expression (100):
HSP90B1, GAPDH, PDIA3, CEACAM5, HSPA5, TMSB10, CTNNB1, S100A6, RPL35A, B2M, P4HB, POTEF, FTL, GPRC5A, PABPC1, KRT18, PPDPF, ANLN, HMGA1, AGR2, S100P, GARS1, PDIA6, KRT19, HYOU1,
NPSR1, S100A10, CLDN7, ESRP1, LYZ, CALR, TOP2A, HSD17B12, EIF1, AREG, PGK1, GSTP1, GOLGA4, IFI27, RAB6A, GFPT1, CEACAM6, YWHAZ, XPO1, SCD, SPINT2, PTMA, HMGCS1, TNFRSF10B, RBCK1,
RPS19, RPL23, MUC17, ITGB4, SMC4, ADAM9, ACBD3, WDR45B, LOC112694756, PCBP2, INSIG1, NUCKS1, PTPN12, RPLP1, BIRC6, RTN4, S100A9, ASNS, YWHAB, TES, HLA-A, ACTG1, MUC1, CBX3, HSPD1,
JUP, ACSL3, KLK10, UBA6, PFN1, DEK, TMBIM6, NDRG1, PKM, MAP1LC3B, MINDY2, NUP58, WASF2, P4HA1, RPL19, MYL12B, ARF4, ARL6IP1, AFTPH, AKAP9, KRT8, PPIB, PERP, SEL1L, SERP1

Gene list: Belumosudil (mesylate)_KATO III
Belumosudil (mesylate) perturbation in KATO III cell line (Tahoe Therapeutics)
